Organism: Homo sapiens
Source: Enrichr library LINCS L1000 Chem Pert
Set type: genes differentially expressed after treatment with a drug or compound
Resource: https://clue.io/

Up-regulated or higher (83):
- ACSBG1 (acyl-CoA synthetase bubblegum family member 1)
- ADA (adenosine deaminase)
- ADAM20 (ADAM metallopeptidase domain 20)
- ADAM28 (ADAM metallopeptidase domain 28)
- AFF1 (ALF transcription elongation factor 1)
- AKR1B1 (aldo-keto reductase family 1 member B)
- ALMS1 (ALMS1 centrosome and basal body associated protein)
- AMDHD2 (amidohydrolase domain containing 2)
- ANK1 (ankyrin 1)
- APOBEC3A (apolipoprotein B mRNA editing enzyme catalytic subunit 3A)
- ATP6V0A2 (ATPase H+ transporting V0 subunit a2)
- AVEN (apoptosis and caspase activation inhibitor)
- BCR (BCR activator of RhoGEF and GTPase)
- C11orf71 (chromosome 11 open reading frame 71)
- C2CD5 (C2 calcium dependent domain containing 5)
- CACNG4 (calcium voltage-gated channel auxiliary subunit gamma 4)
- CACNG5 (calcium voltage-gated channel auxiliary subunit gamma 5)
- CAMSAP1 (calmodulin regulated spectrin associated protein 1)
- CBLL1 (Cbl proto-oncogene like 1)
- CCNC (cyclin C)
- CCR9 (C-C motif chemokine receptor 9)
- CD63 (CD63 molecule)
- CDHR1 (cadherin related family member 1)
- CENPS (centromere protein S)
- CEP85 (centrosomal protein 85)
- CNTNAP1 (contactin associated protein 1)
- COQ8A (coenzyme Q8A)
- CREB1 (cAMP responsive element binding protein 1)
- CYP2E1 (cytochrome P450 family 2 subfamily E member 1)
- CYP2W1 (cytochrome P450 family 2 subfamily W member 1)
- DDX60 (DExD/H-box helicase 60)
- DENND1A (DENN domain containing 1A)
- DPT (dermatopontin)
- DRD2 (dopamine receptor D2)
- EPRS1 (glutamyl-prolyl-tRNA synthetase 1)
- ERLIN1 (ER lipid raft associated 1)
- FTSJ1 (FtsJ RNA 2'-O-methyltransferase 1)
- GREM2 (gremlin 2, DAN family BMP antagonist)
- GRID2 (glutamate ionotropic receptor delta type subunit 2)
- H4C4 (H4 clustered histone 4)
- HAVCR1 (hepatitis A virus cellular receptor 1)
- HEG1 (heart development protein with EGF like domains 1)
- IDH2 (isocitrate dehydrogenase (NADP(+)) 2)
- ITGA8 (integrin subunit alpha 8)
- KIF2C (kinesin family member 2C)
- LINC00574 (long independently transcribed non-coding RNA 574)
- LMX1B (LIM homeobox transcription factor 1 beta)
- MIA2 (MIA SH3 domain ER export factor 2)
- NPAS2 (neuronal PAS domain protein 2)
- NPC1 (NPC intracellular cholesterol transporter 1)
- NR4A3 (nuclear receptor subfamily 4 group A member 3)
- OGFRL1 (opioid growth factor receptor like 1)
- PECR (peroxisomal trans-2-enoyl-CoA reductase)
- PIGB (phosphatidylinositol glycan anchor biosynthesis class B)
- PLP1 (proteolipid protein 1)
- PLS3 (plastin 3)
- PLSCR2 (phospholipid scramblase 2)
- PLVAP (plasmalemma vesicle associated protein)
- PLXDC1 (plexin domain containing 1)
- PLXNB1 (plexin B1)
- PODNL1 (podocan like 1)
- PODXL (podocalyxin like)
- POLR3F (RNA polymerase III subunit F)
- POP5 (POP5 ribonuclease P/MRP subunit)
- PPARG (peroxisome proliferator activated receptor gamma)
- PRCP (prolylcarboxypeptidase)
- PTPN1 (protein tyrosine phosphatase non-receptor type 1)
- RNASEH2A (ribonuclease H2 subunit A)
- SERPINB3 (serpin family B member 3)
- SH3BP5 (SH3 domain binding protein 5)
- SLC17A2 (solute carrier family 17 member 2)
- SLC25A16 (solute carrier family 25 member 16)
- SLC30A10 (solute carrier family 30 member 10)
- SLC38A6 (solute carrier family 38 member 6)
- SLC5A6 (solute carrier family 5 member 6)
- SNCA (synuclein alpha)
- SPINK2 (serine peptidase inhibitor Kazal type 2)
- TAF6 (TATA-box binding protein associated factor 6)
- THAP11 (THAP domain containing 11)
- TRIM13 (tripartite motif containing 13)
- WIPI1 (WD repeat domain, phosphoinositide interacting 1)
- XBP1 (X-box binding protein 1)
- ZNF862 (zinc finger protein 862)

Down-regulated or lower (38):
- GPD2 (glycerol-3-phosphate dehydrogenase 2)
- APPBP2 (amyloid beta precursor protein binding protein 2)
- MARS1 (methionyl-tRNA synthetase 1)
- KCNJ12 (potassium inwardly rectifying channel subfamily J member 12)
- AP3S2 (adaptor related protein complex 3 subunit sigma 2)
- ADCY9 (adenylate cyclase 9)
- HOXD3 (homeobox D3)
- CLOCK (clock circadian regulator)
- PIGH (phosphatidylinositol glycan anchor biosynthesis class H)
- ITGA2B (integrin subunit alpha 2b)
- CTAG2 (cancer/testis antigen 2)
- ESR1 (estrogen receptor 1)
- GRN (granulin precursor)
- G6PC2 (glucose-6-phosphatase catalytic subunit 2)
- OGDH (oxoglutarate dehydrogenase)
- EGFR (epidermal growth factor receptor)
- CLEC7A (C-type lectin domain containing 7A)
- GMNN (geminin DNA replication inhibitor)
- PSMB10 (proteasome 20S subunit beta 10)
- CDK16 (cyclin dependent kinase 16)
- HCG4B (HLA complex group 4B)
- ASB8 (ankyrin repeat and SOCS box containing 8)
- KLHL27 (kelch like family member 27)
- AHCYL2 (adenosylhomocysteinase like 2)
- NR0B1 (nuclear receptor subfamily 0 group B member 1)
- DDX27 (DEAD-box helicase 27)
- LAMA3 (laminin subunit alpha 3)
- CALU (calumenin)
- ARHGEF6 (Rac/Cdc42 guanine nucleotide exchange factor 6)
- CCND3 (cyclin D3)
- EIF5A (eukaryotic translation initiation factor 5A)
- ADAMTS7 (ADAM metallopeptidase with thrombospondin type 1 motif 7)
- LYRM1 (LYR motif containing 1)
- PRKCI (protein kinase C iota)
- OXCT1 (3-oxoacid CoA-transferase 1)
- VPS26C (VPS26 endosomal protein sorting factor C)
- GCLC (glutamate-cysteine ligase catalytic subunit)
- PRPF18 (pre-mRNA processing factor 18)

Set: CPC007 A549 24H-BRD-K83194053-10.0
